Organism: Homo sapiens
Source: Enrichr library L1000 Kinase and GPCR Perturbations
Set type: genes differentially expressed after knockdown, knockout, mutation or overexpression of the named gene
Resource: https://clue.io/

Up-regulated or higher (300):
ZNF274, RRP9, BAG1, MGC2752, NCDN, GRTP1, MAPK1, PXDC1, FAT1, NOP14-AS1, NTN3, NPVF, P2RX2, SNAP29, CLCA1, LGI2, SGTA, GNL3LP1, MARS1, KDM5A, FUT3, SMIM2, OR2H2, CRKL, DPP3,
MOCS3, ADGRF1, ALX3, TRIM45, ZNF816, ZNF154, OCA2, CSRNP3, HS3ST3B1, VCX2, GTPBP2, PLXNA1, PDE6B, MEX3C, SMIM7, SEC22B, DCUN1D4, ATP6V1D, GSC2, GDF9, AKT2, RS1, OR3A2, NAP1L3, SAMD4A,
PPP4R4, TRAF5, RBMXL2, MAN2C1, ALG13, MINPP1, TNP1, DNASE1L2, CNOT4, MFSD12, OR10J1, CCL7, SNCAIP, CYRIB, NBR2, SUGP1, SLFN12, COX6A2, HAP1, THBS3, PKP2, MAPK7, IDO1, MIEF1, NR2C2,
WDR45, KLK14, SCN8A, ADAM8, PDE12, ADAM11, XRCC2, CDK4, ATF6, NEU3, IL9R, PTPN22, HOXD12, RGS6, RPL21, H2BC6, EPHB1, RPL13A, GAB1, P2RX1, SCRIB, CDK16, PLA2R1, H2BC9, TEX28,
KEL, GPT, CYP2A7P1, SLC38A10, TCF20, ZNF589, FLJ11292, PRKG1, RANGAP1, TBX5, GPATCH2, PDX1, DCTN1, IL21R, PLXNA3, ZFTRAF1, FCF1, SSTR1, ARID5B, RPL5, VAMP1, ATP5F1B, DPM1, CAPN3, AKAP13,
PRDM12, POFUT2, SLC35F5, CRELD2, TTLL12, ZNF212, THPO, SLC23A2, SEC14L4, MTRF1L, MED17, KCNK10, TP73, DESI1, RBM41, GRM2, PRDM14, NRDE2, WSCD1, HIRA, NOTCH3, SH2D3C, SRSF8, MMP24, RARS1,
SLC11A1, TCEAL4, PACS2, SIGLEC9, ANXA2P3, KLHL21, LAGE3, CSDE1, ACAD10, TLX2, GDF11, USP29, NPHP4, ATP4A, PAOX, ASPHD1, H4C7, DRD5, KIR3DS1, SLC9A2, IPO13, SIGLEC8, GOSR2, DNAJC4, TRMT1L,
VPS50, CTSL, ARPP21, NCR2, ATP8B3, FASTKD2, HES1, ADAT1, FN3K, MAPK4, TMEM140, RRAGD, RPL32, DNAI2, PIGB, FGF21, CRX, RASAL2, ZNF334, NKX2-8, SNAP23, NR2E3, STAT2, RRP12, NCF4,
ABCB9, ACTA2, MCM3AP, HLA-DOA, TF, IL1RAPL1, TRABD, DDX27, STAM2, SCIN, DSTYK, GDE1, GRIK2, AGFG2, KHDRBS2, EIF5A2, ADORA1, ZNF79, PCYT1B, AP5Z1, GDF2, SLC25A13, SLC4A3, ADAMTS7, MYCT1,
RBM4, KANK3, DDX42, ROPN1B, GPLD1, MAU2, POLR1C, PDE4DIP, PAX4, CACNA1G, PHF14, RALGAPA1, LOC646934, WDR33, GPR3, GALNT8, PSG7, FOXO4, DGCR6L, AVEN, SIX5, TREX2, S1PR5, RBM26, CFAP46,
FGF18, HR44, HEXA, PNPLA2, MYO16, ADTRP, TSKS, KCNIP2, CEP162, PLEC, HACL2, RNMT, CHRNA10, PLA2G2E, AGTR2, MRPL46, RLBP1, RASGRP2, ATG12, FRMPD1, DRD1, GPRIN2, FGF5, HAUS7, BICD2,
SH3GLB2, PDCD11, TAS2R3, LPAR2, SAG, NEUROG3, FCHO1, CHRND, SNRNP70, TTLL7, CLSPN, SMU1, ADCY10, KRTAP2-4, CACNA1E, XCR1, ZNF672, KIF26B, GNL1, LOC100294145, HES2, TAF7, IQSEC2, BHLHE40, LZTS1

Down-regulated or lower (300):
SMOX, PLSCR3, ATP1B2, IL1RAPL2, AGMAT, NDUFA2, CLSTN1, KRT36, KIR3DX1, LRRC75B, TUBB, LRRFIP2, TASOR, SMC4, TUBA1B, TM9SF3, GGPS1, RHO, GLUD1, GLB1, TUBG2, ZBTB44, NOS1, RGS17, PRKAA2,
TRIM66, SYT2, CD209, ANKHD1, DEPDC1, GSS, GOLGA2P5, MBNL1, PLK4, IDI2-AS1, RSBN1, AIRE, SCMH1, MKRN2, AQP6, PMS2P2, KCNN1, STARD3, CLIP1, TIMM9, MTMR2, GEMIN2, SKP1, PRR3, EZH2,
CLDN16, OPCML, NDUFAF5, MAPK13, CTDSPL, SLC35F2, TRH, EBP, HSD17B3, HTR6, HAVCR1, C2CD5, TPGS2, DCUN1D1, DUS2, HEATR3, ADRB3, NELL1, HAUS4, C1D, TLK1, FGF17, DMTF1, TYMS, LSM3,
ZNF671, EFCAB14, SRGAP3, FANCA, ANP32B, MIA2, MFAP3, ZFP30, SNX6, EIF4EBP2, PHOX2A, ZNF510, STMN4, GINS3, RAB5IF, PRR34, ITGAE, UBXN4, ATP5IF1, ADGRB2, CEACAM21, KRT38, TK1, CDC20, RANBP1,
MTNR1B, DCAF7, TEX13B, BRCA2, OLIG2, UBE2NL, LMO1, IL17RC, ZMYM4, BUB1, ZP2, USP16, PLK1, PSG1, KIF23, CHEK2, CLDN9, DLL3, CACTIN, CEACAM3, UBOX5, USP5, CBR1, PTPRJ, PRRC1,
CPAP, TAF5, DHFR, SHOC2, GRIA3, MAPKAPK3, TCP1, HMBOX1, PARP1, IPO8, RRP8, CXCL2, HS2ST1, DCAF11, DPH2, PTPN13, HEMK2, CKAP5, KMT5B, FANCC, CDKN2C, GMEB1, OSGEPL1, NACA4P, NEUROD4,
POU6F1, FANCG, LGALS14, RAB27A, C12orf43, ANAPC13, DIMT1, ITIH4, JADE1, UBE2L3, ZNF428, RPN1, OGG1, PAM, MPZL1, RPSA, DSCC1, MAP3K19, CCDC33, THAP11, NOVA1, CDC6, COPS7B, LYPLA1, ZFPL1,
SPR, SCTR, GADD45G, S100A6, CDC25A, AVPR1B, ASAP1-IT1, TMOD1, TMEM50A, DONSON, RAB14, FAM114A2, GNAS, DCK, POLDIP2, BRCA1, MRPL33, ASF1B, GET1, DUT, COX8A, CROCCP3, CLASP2, CDC25C, WAS,
CMTM6, TSFM, TMEM39B, RHOA, NENF, CILP, PSME3, LSM5, RPL27, PIGQ, GRM7, SSH3, CENPI, LOC730227, TRPM3, FBXO21, HGC6.3, DPY19L4, SSR1, COX16, YIPF2, SCP2, NIF3L1, METTL2B, SEC13,
PRODH2, FRS2, RPA2, PLEKHB2, USP1, KCTD9, CRB1, TAF1D, CFL1, SET, SEMA6B, PCDHA2, RFC3, TMEM209, GRK2, INCENP, FLOT2, MRM2, FLT3LG, ARR3, P4HA2, BIRC5, ANKRD40, RRP15, ADAMTS9,
ARIH2, PIMREG, LARP7, ZMYM1, MIOS, PKN1, RBL2, TRAK2, FLCN, MRPS35, MFN1, BCS1L, SPX, GNG10, HSBP1, GIP, MXD3, OAS3, PSMA3, NECAB3, KCNAB3, RPS15A, KIAA0586, PIGO, FBXO5,
MSH6, DNAJC16, ABI1, ELP5, CYCS, NSL1, MORF4L2, TJP1, UQCR10, OR7A17, PYCR3, ACKR2, CAPZB, FRS3, GSR, TTK, BRD7, NUP93, ADAMTSL4, NIPSNAP1, GTSE1, RRM1, FHL3, SRP72, SKA1

Set: EMR1 knockdown 96h A375
